Organism: Homo sapiens
Source: Enrichr library LINCS L1000 Chem Pert
Set type: genes differentially expressed after treatment with a drug or compound
Resource: https://clue.io/

Up-regulated or higher (139):
SLC29A1, GAS7, ERO1A, ZKSCAN5, ZNF365, PTMA, YRDC, ITCH, TANK, PRPF18, PLSCR2, NPTN, PLXNB2, APOE, SERPINB13, NPHS1, CEP104, RREB1, PLA2G2E, WSB2, PPFIBP2, ZNF83, DNMT1, IL16, ELF5,
BCAR3, IPPK, GABBR2, NEU2, NRXN2, MPZL1, RPS6KB1, SPICE1, TM9SF1, APOOL, KLHL27, RPA1, WFDC8, AFF1, SIGLEC8, ITGA2, KIAA0894, TCP10L3, LRTM1, POU4F2, ABI2, PRX, RETSAT, PPIA, DCAF11,
RAD50, ARHGAP19, LAMP2, NRIP3, CCND2, KERA, ZNF10, PRR16, KPNB1, TBC1D15, QPCTL, KIF18B, ZNF821, TMEM97, IDH3G, KIAA0509, PRPF40A, ATP6V0A1, NEMP1, ATXN2L, TALDO1, PATJ, LAMC3, DNAJC6, RFX1,
PTGDR, LMO4, WASHC3, TBC1D1, POLR2I, HUNK, CPD, NOX1, INTS9, BCLAF1, ATP2C1, PPP1R14B, NPEPL1, BCL6, SRCAP, KATNA1, DYRK3, MSX1, CEP76, TAPBPL, ZNF91, SRC, REEP4, ZNF862, HHLA1,
HAB1, DKFZP434A062, PPP3R1, PTPN21, XK, OAS1, PGAM1, IFT122, MAB21L1, CDK13, FASTKD5, UBR7, ZKSCAN4, PNP, TANC2, TNFRSF11B, ITPK1, AURKA, IL13RA1, GRIK1, CLCNKB, HTR3A, MARS1, HUS1, NOX4,
LMX1B, WNT7A, ENTREP3, DNASE1L2, NQO2, FBXO9, OGT, MDN1, HACL2, LOC145678, NPHS2, HMGA2, COCH, NCR1

Down-regulated or lower (79):
EML4 CPS1-IT1 CTR9 CACNB1 PARP2 ARL3 SH3BP5 DENR PSMD4 CNOT4 ATXN7L1 AHSA1 ABCC6 APBB2 BABAM2 ARPP19 AHSG EPHB1 AFM CHIC2 MEF2C DTYMK ST3GAL5 DHX29 CCL5
CORO1A FXR1 CNTNAP1 DYRK1B INTS15 TP53BP1 CGRRF1 PRB1 CALM3 BBS4 CSNK2A1 GPR18 CCL18 PIK3R4 CALCB EHMT1 ARHGAP25 CASP10 ASPH PPIL2 ADM AKR1C1 RALGDS COPB2 AKT3
DLK2 CPS1 NOP14-AS1 CSPG4 EDEM3 AMZ2 DYNLL1 ASIC2 FXYD5 HDGFL3 COPS7A ATP4A CCL19 REX1BD BRF2 DDR1 ARID5B CEP83 HADHB BCR RAE1 AKAP10 CEP85 DLEC1 BOP1
C9 NUP133 CHPF2 PHKG2

Set: CPC012 HA1E 6H-ossk 645668-10.0
